Organism: Homo sapiens
Source: Harmonizome dataset LINCS L1000 CMAP CRISPR Knockout Consensus Signatures
Set type: gene perturbation
Association: gene-gene associations by differential expression of gene A following perturbation of gene B
Measurement: gene expression by L1000 assay

Increased expression (249):
LXN, GPRC5A, NEBL, S100P, AREG, FIS1, MAP7, ID4, ANXA1, PPARG, RCAN1, STEAP1, CXCL8, SRPX2, FXYD3, TMEM47, COBL, SPRR3, FABP7, HBB, PADI2, RARRES1, TSPAN1, PTK2, GPX1,
LTF, SFRP4, STOM, EHF, BBOX1, MALL, PDE4B, CEACAM6, SPP1, ADD3, ALDH1A3, RGS1, KRT13, EMP1, THBD, MYB, SLC5A6, VCAN, MNDA, ENPP4, DEPP1, CXCL5, MMP12, PTGES, KRT19,
ECM2, KLK6, CLCA4, NAMPT, SLC27A2, CDH1, APOLD1, DHRS3, IGFBP6, SERPINB9, CEMIP, SERPINA3, SCEL, ZDHHC6, TNFSF10, CD59, TSC22D1, CAPRIN1, EPCAM, SLC1A1, NID2, COX7A1, CSTA, SLC39A8, NTRK2,
NAT1, SET, NMRK1, CLIC5, ALDH3A1, C1S, POSTN, THBS2, AGTR1, S100A8, NRN1, BAMBI, MAL, BHLHE41, DLD, IKBKE, CXCL12, FAM107A, ALDH5A1, ITM2A, TPM4, AK1, ZSCAN18, SULF1, RGCC,
SLC4A4, SELENOT, KLF9, FYB1, CDH3, IDI1, INHBA, FABP5, ESRP1, B3GNT2, ADAMTS1, TNFAIP6, CETN2, CEL, RHOH, MGP, CD14, ANOS1, STK17A, TSPAN6, CKS2, TLR4, SORD, COPS7A, C1orf54,
BTF3P11, COL5A2, CLDN8, ADM, MME, ADIRF, GIMAP4, KRCC1, ASPN, SELL, WFDC2, TLR1, ARHGDIB, ME2, FAR2, KCNJ2, LPXN, SLC16A4, APOO, SERPINB1, PCTP, OPHN1, NQO2, CLDND1, TFRC,
SPINT2, SCD5, MYOF, THBS1, MYO1C, CEACAM5, RETREG1, SERPINE2, LPAR1, EAPP, TNFAIP3, TPM2, BIRC3, LHFPL6, IFNGR1, PTBP3, ACTA2, TMEM38B, PHLDA1, HSPD1, IRS2, SATB2, MYBPC1, PDHX, EAF2,
TMEM230, PTPRD, PRRG1, IRF6, CTSK, S100A9, SEMA3A, FGF1, AP1S1, ALOX5AP, PRKAR2B, ACOX2, APOBEC3B, FCGR2A, CFH, SKAP2, GLCE, CHMP2B, PLN, LTBP1, ARHGEF6, GIMAP6, RAB25, GSTO1, DNAJB9,
DCN, SYT1, NOX4, BSPRY, LGALS13, SPAG1, LMO2, FPR1, BCL2A1, TEK, NDUFA8, CDC42, CFI, ALCAM, LY96, H2AC6, PRDX2, APIP, PLIN3, STAT3, AZIN1, TRIM22, GLIPR1, CLDN7, EREG,
MAFF, CEACAM1, SRGN, GAS1, RCBTB2, CAMK2N1, SERPINF1, AMACR, C1R, TGFBR2, CD52, SLIRP, MPZL2, TOX3, MLF1, ACAT1, CXCR4, TCTA, FABP4, CTSS, RHOB, ELL2, CYB5A, LAMA4

Decreased expression (249):
TIMM22 GNAS HS2ST1 NFATC3 PCP4 GOLGA8A AMDHD2 DNAJA3 PAN2 MAGEA3 FZD2 TUBA4A BCHE NSG1 WT1 CPS1 MMP2 PEG10 CADM1 NEAT1 CHIC2 NXN PRSS21 PLCXD1 PIK3CD
TMSB15A PKD1P1 QPRT GAPDH GSTM3 CROCCP2 SLC38A1 KRT14 MT1G PLXNA1 SFTPB CYTH1 DEFA5 PLD3 UCP2 MXRA7 TSPAN4 L1CAM APOB CDK5RAP3 PILRB AMOTL2 CD40 TENT4A NBPF10
SKIC2 SYCP2 AGRN PAFAH1B1 COL9A2 MT1F TGFB1 NIT1 SLC75A1 MAEA ABCC1 RRBP1 KLK5 DVL1 SLC7A8 OSBPL10 RABEP2 SST PIEZO1 ZNF512B GUSB SLC36A1 PLCB3 APOA1 CAMKK2
SLC7A1 CCL5 SMARCC2 SMTN ACADVL DHRS1 SYNGR3 PRAME PCGF3 LPCAT1 CD70 LAMA5 ESYT1 DHRS2 SEMA4C MYBL1 SIDT2 DENND4B TTI1 MGRN1 BANP CLCN7 RAP1GAP2 PFN2 FGG
COL7A1 STK25 ARMCX6 SLC4A2 DLK1 FAM193A DLGAP4 NPIPA1 NPTX1 TNIP1 PDPK1 G6PD ADAMTS3 FAM110B AKAP8 LGALS1 GSE1 DNAJB2 ELAC2 EIF5B BRD4 NCAM1 SOCS1 CBS REC8
CCNI RNF167 TIMP1 SRSF11 NEFM AKR1B1 UBR4 CCNL2 HIP1R MICALL1 VPS72 GNA11 AMPD2 AP3D1 CDR2L MNT SETDB1 SDC3 GLS2 EHD1 ACTC1 PGRMC2 HOMER3 MEIS1 KRT17
MINK1 PDE3B ZSWIM8 NFYC CPSF1 FHIP2B AP1G2 LY6E DROSHA MAGEA12 KLK11 MAP3K3 PENK MAPK8IP3 POLG2 COCH RPN2 NBEA RBPJ FSD1 ATG2A LSM5 GLS ELAPOR1 DEFA6
ATG4B DMXL2 GNG5 TWIST1 OBSL1 BCKDK IL13RA2 CASP10 SPINK1 PLXND1 ESPL1 CLUH BRD9 SELENOP MBOAT2 TACC3 IGSF3 MT1H BASP1 ZZEF1 CTSV MEIS2 NMU DEGS1 DGCR8
SF3B4 IGHMBP2 ATP5F1E SH3BGRL ZNF692 SRRM2 PDGFC FAAP100 HIC2 CDK11A TBL1X HMGN3 CHST2 SFTPA2 DGAT1 HAUS3 CLK2 TBCD REV3L DGS2 SDC4 CENPT SULT1A1 ADGRA3 TAX1BP3
CXCL14 P4HB SFTPC CES1 RETREG2 DNM1 ZBTB17 C1orf115 PFKP LDOC1 USP32P2 STK26 MAPKBP1 PFAS CCNE1 CNNM3 NOTCH2NLA MT1HL1 PLEKHM1 AKR1C2 TSPAN9 ATP2B1 PRKCSH TUFT1

Set: MARCO
macrophage receptor with collagenous structure. The protein encoded by this gene is a member of the class A scavenger receptor family and is part of the innate antimicrobial immune system. The protein may bind both Gram-negative and Gram-positive bacteria via an extracellular, C-terminal, scavenger receptor cysteine-rich (SRCR) domain. In addition to short cytoplasmic and transmembrane domains, there is an extracellular spacer domain and a long, extracellular collagenous domain. The protein may form a trimeric molecule by the association of the collagenous domains of three identical polypeptide chains. [provided by RefSeq, Jul 2008] (NCBI Entrez Gene Database, 8685)
Link: https://ncbi.nlm.nih.gov/gene/8685
